Gene list: Lonafarnib_NCI-H460
Species: Homo sapiens
Database: Harmonizome dataset Tahoe Therapeutics Tahoe 100M Perturbation Atlas
Description: Lonafarnib perturbation in NCI-H460 cell line (Tahoe Therapeutics)
Set type: drug perturbation
Association: gene-drug perturbation associations by differential expression of gene following drug perturbation
Measurement: gene expression by RNA-seq

Increased expression (100):
GBE1, PDE10A, HERC4, ABL2, KYNU, EEF2, ATP2B1, MCL1, SMOC1, ESYT2, EEF1A1, PRELID2, TNFAIP3, CD55, FNDC3A, HSP90AA1, ANXA2, SPTBN1, SH3KBP1, SLC2A3, SMAD2, PDLIM5, TRIO, CXCL8, ELL2,
FTH1, SQSTM1, IMMP2L, PRKN, GRAMD1B, HSPA8, PSD3, FMNL2, DYNC1H1, CD44, PM20D1, GPRC5A, NDRG1, EZR, FLNB, COL4A5, FNIP1, CTIF, PTPRM, ZSWIM6, EXT1, ADARB2, DST, HIVEP2, CDH13,
AKAP13, ERRFI1, ARIH1, TPM3, BNIP3, CTBP2, TGFBR1, AUTS2, DGKD, AGTPBP1, ATP1B3, INTS6, FAT1, DENND1A, PITPNC1, RPS12, MYOF, CREB3L2, P3H2, SRRM2, ERO1A, NAP1L1, LRRFIP1, HNRNPA2B1, FLNA,
AGAP1, INHBA, NT5C2, DDIT4, RAPH1, LIMCH1, PYGL, CHL1, SRGAP1, OXSR1, P4HB, CHD1, ASPH, XYLT1, ASCC3, IQGAP1, CRIM1, HDAC4, GPC6, DTNA, SDK1, LOC112694756, SPAG9, EIF4G2, RAD51B

Decreased expression (100):
FN1 TMSB10 SEMA3A NALF1 SMYD3 PTMA ZC3HAV1 HSPA5 GDA PDE3A COL5A2 VIM CYP1B1 RBMS3 CDH11 PBX1 PLCB1 SLC7A11 TFPI PLEKHA5 SCN3A SLC39A8 SPOCK1 S100A6 PTGR1
CSGALNACT1 FTL RTN1 ZMYND8 BCAS3 ADAMTS6 NRCAM SCD MDM2 RPS24 ANK3 ADGRB3 CENPF KIAA0825 TFPI2 NEK7 TXNRD1 MAP4K4 LAMB1 SRPK2 NCOA7 RPLP1 SLC7A2 DLGAP1 GNAS
NCAM2 MAML2 TPM4 NUCKS1 CTSL WSB1 NCKAP5 DPYD ATAD1 PCBP3 IFIH1 TMX4 TBC1D19 DDX60 ISG15 IFIT3 RIGI AFG2A IFIT2 ABCC2 PDE7B TIMP1 RPL35A WARS1 HLA-B
OASL PDE4D CTNND2 QPCT RBM47 TOP2A HNRNPU PDE1A VCL GCC2 AOPEP ASPM LPGAT1 NEDD1 ITGBL1 FRMD4B RBM39 STXBP5 TBXT SEMA3D STEAP1B ARHGEF28 MAP3K20 ETV1 SRGN
